PSRC1
Homo sapiens, Harmonizome dataset CM4AI KOLF21J CRISPRi Gene Perturbation Atlas

proline/serine-rich coiled-coil 1. This gene encodes a proline-rich protein that is a target for regulation by the tumor suppressor protein p53. The encoded protein plays an important role in mitosis by recruiting and regulating microtubule depolymerases that destabalize microtubules. Alternatively spliced transcript variants encoding different isoforms have been described. [provided by RefSeq, Apr 2014] (NCBI Entrez Gene Database, 84722)

Set type: gene perturbation
Association: gene-gene perturbation associations by differential expression of gene A following perturbation of gene B
Measurement: gene expression by RNA-seq

Increased expression (228):
RGS9BP, ALOX15, CABP4, PPBP, UGT1A7, KRT20, TCHH, DDN, MRPL53, CCDC60, TKTL1, SCN2B, GPR55, PVRIG, GUCA1C, P2RY8, FOXL1, SIX2, SIX1, FOLR1, FGF20, SLC5A1, SACK1C, HADHA, FAM90A1,
FETUB, C1orf141, TDRD6, GMFG, GPHB5, SLC28A3, MMP20, BFSP2, BMP5, TSHZ1, KLLN, ZNF551, PCDH8, SIGLEC7, TAL2, PECAM1, HCRTR2, TRIM77, BIRC3, BIRC7, AVPR2, PTGER1, PTGER4, CSNK2A3, OR2A1,
LOC122394732, ST6GALNAC1, RCAN1, RAX2, DNAAF1, ASB11, STX10, PDF, SLC2A9, TMPRSS4, WDR64, PCDHGA9, CFAP65, TMEM276-ZFTRAF1, SPADH, SPMAP2L, CIMAP1A, SPATA31F1, LRRC8C-DT, H4C15, EZHIP, CABCOCO1, TMEM275, PROZ, TMEM40,
WNT16, RABEP2, ZNF575, SCRT1, CYP3A4, C3orf80, DSG1, VSX2, ZNF280A, ARL5C, PTPRH, OR2L2, RASAL3, C15orf62, TAF15, OSTN, CCDC42, NPIPB8, HAL, PGA3, UTS2, CLDN22, CCR2, PCDHA7, AQP7,
ERMN, PLET1, CPZ, GABRD, TRADD, IER5L, NPFFR1, DBX2, KRTAP5-11, POTEF, GABRR1, RERGL, AQP1, TMEM86A, TBXA2R, ODF4, CFB, FBXO39, APOF, IL17REL, C11orf91, CRYBB2, KCNS2, POF1B, CDC20B,
RGSL1, EDN1, EDN2, OR56A3, CLRN2, CYSLTR1, DUOX2, CT55, SHOX2, KAZALD1, TDRD10, GLYATL3, C2CD4B, MSANTD1, PCDHGA11, FAM81B, SPDEF, ANXA2R, CD22, PSD2, TMEM52B, PASD1, CCDC87, SEL1L2, IL18R1,
UPK1B, CYP4A22, ZNF30, SGCA, OR5AS1, EIF4E1B, CNR2, SLC38A8, GALNT5, CREB3, SCNN1B, PF4V1, TF, PTPN20, KLK7, PADI4, ALLC, COL17A1, OR52K1, TCN1, OR5B2, CA5A, ACSM2A, IP6K2, PRSS37,
AHSG, HRH4, ADAMTS8, AKAP13, SCNN1D, YIPF5, E2F7, HELLS, ARG2, MACROD1, MTF1, MZT2B, POC1A, TNFAIP1, SLC43A3, GOLGA8B, WDTC1, CXXC1, PPP1R1A, CYB5D2, NME9, SERPINI1, SNAP23, VPS13A, C22orf39,
LSS, REL, RIC8B, CDC123, ZNF710, USP25, ANKRD9, LEMD2, H4C8, DDHD1, AGK, KCNJ3, EPPK1, INPP5B, PPP2R2C, OR56A1, FREM1, PLXNA1, MARCHF1, KRTDAP, HYCC2, PRIM2, MIA2, LZTR1, FBXL13,
DNAJB2, HYOU1, TIMM8A

Decreased expression (137):
LGALS1, PCM1, ATG4A, SLC6A1, CCK, ZC3H11A, CREM, RNASE4, ZNF540, DGCR2, GCAT, IRF7, ERICH6, GFRA3, RICTOR, H2BC8, ZFP41, KIF23, PRSS27, OR52A1, BHLHE40, CXCL3, C3orf49, RBM24, CALR3,
BBOF1, VRTN, TLE2, MMP11, POLR1A, H2BC9, LYN, BORA, PRSS12, SERTAD1, THEMIS2, LYSMD4, HAP1, TMPRSS11D, LYG1, PCDHGB6, ZNF134, SLC24A3, NPTX1, C6orf120, ZNF514, ADAMTSL5, CFAP141, PVALEF, TMEM121,
TMIE, GPRASP3, FRMD1, LOC122526780, NDRG1, MYT1L, SIX6, RCOR3, ARHGEF38, TUBA4B, TMEM176A, CD70, CCN3, SYNPO2L, OR2A42, NFE2, CDCP2, THEM6, NLRP7, GOLGA8H, CLPSL2, TBX1, ISL2, ZNF534, TBC1D28,
HCLS1, PLA2G4E, ITIH6, HSD17B1, CD101, RASA4, GSTT2B, NWD1, CAPZA1, LSM12, CCDC191, MYOZ1, MLST8, MRPL51, SEPHS2, SSH2, KLK14, NFYC, THSD4, SMIM24, GPC1, CSE1L, SARS1, KRT10, SAMHD1,
PRKD2, AFMID, POLR2J, PDGFD, SCN8A, LNX2, UBE3B, FGF22, CBARP, DCDC1, CCSER2, GOSR2, ASB18, SPRY2, ORAI1, RBFOX1, VPS18, TAS2R20, JAK1, TMEM143, ABCC6, ZNF320, THUMPD2, CMTM3, DNAI4,
C1GALT1, USP48, KIFC3, FAM186A, SLC10A1, COL21A1, GPATCH8, SBK2, ZMYM4, POLB, CCR10, HSF2BP
